# LJP009 A549 24H-ON-01910-10

Organism: Homo sapiens
Source: Enrichr library LINCS L1000 Chem Pert
Set type: genes differentially expressed after treatment with a drug or compound
Resource: https://clue.io/

Up-regulated or higher (36):
- CCL2 (C-C motif chemokine ligand 2)
- FOSL1 (FOS like 1, AP-1 transcription factor subunit)
- MGLL (monoglyceride lipase)
- TPSAB1 (tryptase alpha/beta 1)
- PPARG (peroxisome proliferator activated receptor gamma)
- ANXA3 (annexin A3)
- PLAGL1 (PLAG1 like zinc finger 1)
- GADD45A (growth arrest and DNA damage inducible alpha)
- RPS6KA2 (ribosomal protein S6 kinase A2)
- GLIPR1 (GLI pathogenesis related 1)
- HBEGF (heparin binding EGF like growth factor)
- TPSB2 (tryptase beta 2)
- TMEM158 (transmembrane protein 158)
- PRSS21 (serine protease 21)
- S100A2 (S100 calcium binding protein A2)
- MLF1 (myeloid leukemia factor 1)
- ANPEP (alanyl aminopeptidase, membrane)
- FXYD5 (FXYD domain containing ion transport regulator 5)
- CCN1 (cellular communication network factor 1)
- FSTL1 (follistatin like 1)
- MAFF (MAF bZIP transcription factor F)
- MAGEA3 (MAGE family member A3)
- ITGA6 (integrin subunit alpha 6)
- LAMC2 (laminin subunit gamma 2)
- SQOR (sulfide quinone oxidoreductase)
- MAGEA6 (MAGE family member A6)
- ATF3 (activating transcription factor 3)
- MAGEA1 (MAGE family member A1)
- ZNF185 (zinc finger protein 185 with LIM domain)
- MT1M (metallothionein 1M)
- XK (X-linked Kx blood group antigen, Kell and VPS13A binding protein)
- SFN (stratifin)
- EDN3 (endothelin 3)
- CXCL8 (C-X-C motif chemokine ligand 8)
- AXL (AXL receptor tyrosine kinase)
- KLK11 (kallikrein related peptidase 11)

Down-regulated or lower (51):
ABLIM1, AKR1C2, ALDH3A1, ANK3, C5, CALD1, CDH11, CDK1, CRIP1, DHRS2, DIO1, DNAJB1, DNAJC12, ECHDC2, FGA, FGB, FGG, FMO5, FN1, GLRX, GPX2, HSPA1A, IGFBP3, IRX5, KCNE4,
LAMP5, MARCKSL1, MELK, MTUS1, NET1, PAFAH1B1, PON3, RAP1GAP, RFC2, RNASE4, ROBO1, RRM2, SNAP25, ST3GAL5, STAT1, SULF1, SYNE1, SYT1, TNS3, TOMM70, TOP2A, TOPBP1, UBE2A, UBE2C, UGT2B28,
VCAN
